Organism: Homo sapiens
Source: CM4AI KOLF21J CRISPRi Gene Perturbation Atlas, Harmonizome

Up-regulated genes (225):
ACSL5, ADA2, ADRB3, ADTRP, AGR2, AKAIN1, ALDH7A1, ALDOB, ANXA2R, AP3M1, APOBR, APOL3, AQR, ARRDC5, ASIC3, ASPA, BAZ1A, BCL2A1, BRDT, C18orf63, C7orf57, CAB39, CACNG3, CARD9, CCDC185,
CEACAM20, CEBPE, CHRNA1, CKAP2, COBL, COX19, COX7A2L, CPSF4L, CSRP3, CYP4A11, DEFB109B, DEFB134, DENND10, DIPK2B, DLGAP2, DMAC2L, DMP1, DND1, DOK7, DUSP8, DYNAP, DYNC2I1, ECHS1, ELOVL3, ELP4,
ERICH6B, ERVW-1, EXOC3L4, F2R, FAM177B, FATE1, FBXO47, FBXW10, FCRLB, FGR, FOXI2, FTH1, FTL, G6PD, GARIN5B, GDF9, GHRH, GLT6D1, GOLGA6D, GPD1, GPR132, GPR149, GPR21, GRAPL, GREM1,
GRIA1, GRSF1, GSC, HBA2, HBZ, HES7, HMX2, HNF1A, IFI27L2, IFIT1B, IFITM5, IQCF1, ISX, KCNA6, KCNE2, KCNK6, KCNMB1, KCTD4, KIF4A, KL, KLK15, KLRF2, LBX2, LDAH, LDLRAD1,
LHB, LRFN1, LRRC15, LRRC38, LRTM2, LTF, LY86, MBOAT4, MDFIC2, MECR, MED29, MEOX1, MIIP, MKRN3, MMD, MOGAT2, MSMP, MSRB2, MSX2, MUC17, MYL10, MYOC, NCF1, NGF, NKX2-6,
NLRP9, NPIPA9, NPIPB8, NR1H4, NR5A1, NT5DC4, NUTM2B, OR51A7, OR9Q1, PABIR1, PATE4, PCDHGB4, PCDHGB5, PCSK4, PDYN, PGS1, PITPNA, PKP4, PLA2G2C, PLAUR, POLH, POLR3C, PPP1R3A, PPP1R8, PRPSAP1,
PSG1, PTGDR, PXT1, RBM15, RBM8A, RFWD3, RIMBP3C, RLF, RNASE11, RP1, RPA4, RPL13, RPL13A, RPL18A, RPL34, RPLP0, RTP4, S100A5, SCGN, SERPINB7, SHCBP1L, SHISA7, SIGLEC15, SIX3, SLC28A2,
SLC28A3, SLC34A1, SLC35A1, SLFN5, SMARCC2, SMIM19, SMIM22, SNTN, SOWAHB, SPAG16, SPATA31F3, SQOR, SRD5A2, SRMS, SST, STPG3, TAF9B, TBX3, TCERG1L, TCN1, TCTN1, TEX101, TEX13B, TEX13C, TGM3,
TGM6, TMC4, TMEM212, TMEM39A, TMEM52B, TMPRSS11A, TNFRSF6B, TNIP1, TRAPPC3L, TRDMT1, TRIM67, TRPC7, TTC24, TWSG1, USP2, VIT, VNN2, VWA3B, WFDC11, WFDC6, WNT7B, XAB2, XCL1, ZAR1L, ZKSCAN1

Silenced gene: LIN7B
